# Fluvastatin-94 mg/kg in Corn Oil-Rat-Liver-1d

Organism: Rattus norvegicus
Source: Enrichr library DrugMatrix
Set type: genes differentially expressed in rat or human cells and tissues after a compound
Resource: https://ntp.niehs.nih.gov/drugmatrix/

Up-regulated or higher (287):
Inmt, Trir, Btf3, Pip4p1, Slc17a5, Utp3, Bsg, Calm2, Anpep, Xylb, Cpq, C5l1, Hacl1, Ppp1cc, Npm1, Ebp, Acadm, Pck1, Amacr, Mpst, Ninj1, Tmem254, Selenow, Rarres2, Rpl23,
Rabep1, Tat, Cyp2c6, Alb, Tjp1, Dram2, Adi1, Serf2, Klkb1, Kgd4, Psmd13, Usp5, Gnmt, Fasn, Prdx4, Npc2, Psma4, Tmt1a, Cpt1a, Rexo2, Itih4, Cp, Hmgcr, Rdh11, Serpina3c,
Erp29, Plpp2, Atp1b1, Scp2, Snx3, Mat1a, C9, Gpx3, Manba, Dpys, RGD1563521, Ctsd, Tmem256, Nfe2, Psma1, Mrps25, Cltrn, Psmb10, Rras, Psma6, Sec22b, Rab11b, Bri3, Cdc42, Dctpp1,
Mpnd, Pigr, Cd63, Hcfc1r1, Apcs, Hoga1, S100a4, Gadd45gip1, Cth, Upb1, Sf3b2, Col4a1, Pole4, Pnpla2, Plpp3, Selenbp1, Fads1, Cstb, Ipo7, Sigmar1, Mrpl16, Rdh5, Msmo1, Pmvk, Slc25a20,
Decr1, Crym, Ebpl, Msrb1, Lrp11, Ctsf, Acss2, Zfp36, Lrp2, Enpp2, Fxyd2, Stard10, Psmd6, Ttc1, Pnrc1, Aacs, Acsl4, Creg1, Psmb9, Sod1, Taldo1, Tuba1b, Erlin1, Apoa1, Rnh1,
Mrps23, Hspa8, Rpl6, Fabp7, Mrps7, Smim14, Sqle, Nr1i2, Cpn1, H1f0, Lamtor1, Rbis, Slc22a18, Trappc6a, Ppp2r1b, Nsdhl, Ndufb8, Immt, Cideb, Apoe, Gda, Mfsd2a, Glyatl2, Sult1e1, Grpel1,
Bet1, Tns1, Slc2a2, Fmo1, Pfdn1, Cpne3, Rps19, Copz1, Hsd17b2, Sft2d1, Atp6v1c1, Cisd1, Sar1b, Ugdh, Ndufs7, SULT1C1, Acaa2, Atp5f1d, Tmem97, Kynu, Hsd3b7, Ak3, Stradb, Psmd3, Stmp1,
Depp1, Atp5pb, Lss, Ube2b, Pxmp4, Tyrobp, Pbld1, Pold4, Mrpl17, RGD1565157, Ccdc28a, Plg, Map3k12, Stat2, Mcee, Selenop, Stbd1, Lrpprc, Fam98a, Serpina10, Tubb4b, Pcyt2, Hspb8, C4bpa, Cavin3,
Serpina11, Mbl1, Selenof, Emc3, Sub1, Idi1, Aif1, Csde1, Atp6ap2, Rpl12, Gadd45a, Parl, Comt, Comp, Eif2ak4, Atp9b, Bloc1s2, Lcn2, Rraga, Ywhah, Tprg1l, Timm13, Kiaa1191, Pfdn5, Adipor2,
Ephx2, C5h1orf210, Vkorc1, Hmgn3, Acsm2, Fads2, Slc10a1, Igfbp5, Iah1, Slc37a4, Ubl4a, Hsd17b7, Psmb7, Cyb5b, Hmgcs1, Fmo5, Slc4a4, Banf1, Hp, Apoa2, Hadh, Vdac2, HSD3B, Hpn, Slc3a1,
Acly, Pemt, Psmc5, Stap2, Tff3, Mvk, Maf1, C4bpb, Tcea3, Wbp2, Epcam, Herpud1, Mvd, Rps10, Atp5mc2, Eif4ebp1, Hao2, Tmem14c, Alad, Thnsl2, Orm1, Pacsin3, Me1, Proc, Sephs2,
Icam1, Cyp51, Tceal9, Vps29, Sc5d, Tnfsf12, Mpc1, Gstp1, Fdft1, Slc6a13, Psme1, Ccs

Down-regulated or lower (313):
Snw1, Gucy1b2, Slc25a30, Tmem176a, Akr1c14, Ppp1r3c, Mtarc2, Ugp2, Fbxo9, Dpyd, Cbs, Rnf10, Dio1, Tsc22d1, C17h6orf62-ps1, Ca3, Rps6, C3, Psme4, St3gal6, Fbxw5, Smad5, Hmgn1, Ftcd, Pah,
Apoa5, Nit1, Popdc2, Hrg, LOC100125365, Acadl, Hprt1, Rbm39, Slc16a1, Slpi, Emc10, Cltc, Mrpl15, Vps51, Furin, Fcgrt, Amfr, Stac3, Mrpl41, Aldh3a2, Mgst1, Rbbp7, Rbm8a, Spp2, Ndufv2,
Maob, Fetub, Slc25a25, Gbe1, Plbd2, Eif4g2, Pon2, P4hb, Cpb2, Unc5a, Use1, Creld2, G0s2, Ldha, Peli1, Ubqln1, Kmo, Hsd17b10, Prph, Dlc1, Psmb3, Os9, Map2k5, Srd5a1, Nt5e,
Slco2b1, Cyb5a, Vdac3, Avpr1a, Napa, Acyp1, Ndfip1, Cyp4f6, Tpt1, Tsku, Pmpca, Cd302, Papss2, Echdc2, Ugt2b15, Ndufb5, Sdc2, Slco1a1, Bckdhb, Ndufb10, Nr1h3, Rpl39, Fabp1, Pgrmc1, Mag,
Apoc1, Ndufb7, Helz2, Cfi, G6pc1, Cdh1, Cyp2c22, Dynlt3, Atp5mf, Wsb2, Cd74, Urah, Tcp1, Hspe1, Cyp3a18, Kcna2, Notch2, Sumo3, Ndufa3, Gc, Lrp1, Swi5, Atp5f1c, Gstt3, Dhrs3,
LOC302085, Fahd2a, Tmed9, Tm4sf4, Eef1b2, Glul, Akr1a1, Dnajc15, Gsr, Sparc, Cyp2c11, Cox7b, Mogs, Acat1, Fgb, Acox1, Mst1, Rps15, Glod5, Ahcy, Pacc1, Pdia3, Cyp7a1, Hal, Lgals8,
Dhtkd1, Zfp260, Hmga2, Prkd3, Pttg1ip, Nrep, Slc22a1, Irak1, Tmem150a, Fth1, Cxcl12, Nudt4, Rpsa, Gjd2, Sqor, Bach1, Shmt2, Echs1, Aldh6a1, Id3, Etfb, Gclc, Pecr, Lypla1, Pitpnb,
Acox2, Tmed10, Abcb6, Mif, Khk, Baat, Pts, Gdi2, Pgap6, Snrnp25, Adtrp, Xpo7, Gabarap, Nnt, Ces1c, Aifm1, Pon1, Arap1, Uqcrh, Acads, Isca2, Enpp3, Inhbe, Cd14, Txn1,
Insig2, Rrp7a, Pcbp1, Rbp1, Osgin1, Aadat, Akr7a3, Rnase4, Serpind1, Spcs3, Pgk1, Adss2, Pdia5, Slc40a1, Tm9sf2, Rps11, Tacr1, Psmg1, Asic3, Slc38a3, Aox1, Hnrnpm, Tmed2, Hsd17b6, Dusp2,
Wdr83os, Sptbn1, Pdia4, Ran, Atp5f1a, Lipc, Sult1a1, Fbp1, Cdo1, Gk, Pdcd2, Dhrs1, Vtn, Abcc6, Ang, Cyp1a2, Gldc, Ece1, RT1-Da, Tst, Esd, Mrfap1, Nlgn2, UGT1A6, Prodh2,
F10, Ppa1, Ldhal1, Gnpnat1, Tmed7, Ppp4r3a, Cox5a, Puf60, Azgp1, Eci3, Tnf, Ap2m1, Ltap1, Lcat, Srsf5, Cyp3a23-3a1, Ubl3, Otc, Pxmp2, Ccdc47, Akap4, Adora3, Serping1, Tbce, Zfp36l1,
Cops9, Dab2ip, Slc27a2, Hspa5, Ndufs2, Rps8, Tollip, Serpina3m, Sod2, LOC120101643, Apoo, Psmc2, Wbp1l, Serp1, Rbpms2, Smpd1, Abcb11, Ctdsp1, Dnase1l3, Ivd, Ddc, Sert1, Rpl32, Rps17, Cdc50a,
Rida, Rb1, Myd88, Prdx1, Macrod1, Dgat2, Cyp2e1, Nop9, Kdelr2, Sult2a1, Cyp2f4, Kank1, Dus1l
